Organism: Homo sapiens
Source: CM4AI KOLF21J CRISPRi Gene Perturbation Atlas, Harmonizome

Up-regulated genes (267):
ABCG5, ABHD18, ACAN, ACER1, ACIN1, AFM, AFMID, AGR2, ALDOB, ALPG, AMIGO3, AMN, ANGPTL3, ANXA10, APOA1, ARR3, ASB9, ATP6V0A4, AUTS2, AWAT1, B4GALNT3, BFSP2, BRICD5, BSND, BTNL8,
BTNL9, C13orf46, C1orf146, C2orf78, C6orf62, C7orf57, C9orf57, CA9, CABLES1, CAPN14, CCDC198, CCDC87, CCL27, CCNYL1, CEBPG, CELA3B, CEP295NL, CHRNB2, CIAO3, CLEC4G, CLIP4, CLTB, CNTNAP4, COL6A6, COL9A2,
COLEC10, COMMD8, COQ9, CRHBP, CRYBB3, CSDC2, CTXND1, CYYR1, DAW1, DDHD1, DGKK, DKK2, DLEU7, DLX2, DNAI2, DND1, DNMT3L, DPH1, DPRX, DUSP4, DYNLRB2, EFCAB3, EFCAB7, EIF2S3, ENG,
EPOP, EPS8L1, F2RL2, FABP9, FAM167B, FAM216B, FAM240A, FCGBP, FFAR4, FGL2, FOSB, FOXP2, FUT3, FUT6, GBA3, GBP3, GFI1, GJA5, GLYAT, GNG2, GOLGA8H, GPR20, GPR37L1, GRAP2, GSTA2,
GSTT2B, GYS2, H2BW2, H4C14, HAND1, HAO2, HEXIM1, HLA-DPA1, HRCT1, HRK, HSPB9, HTR7, ICAM4, IFI16, IGIP, IL16, IL40, IMPG2, INA, INSIG2, INSM1, IRAG2, ITGAM, JARID2, JCHAIN,
KCNJ1, KCTD7, KIF20B, KL, KLF10, KLHL1, KLK4, KRT222, KRT80, KRTAP13-4, LAMP3, LDHAL6B, LENG1, LITAFD, LRRC19, LRRC3, LRRC75B, MALT1, MOBP, MT1M, MTX3, MYADML2, MYOC, NAA11, NANOS3,
NBPF10, NECTIN4, NEUROD2, NKAPL, NLE1, NPAP1, NPPA, NPSR1, NUDT4B, NWD2, OOEP, OR2A5, OR56A3, OR6B1, OR7A17, OR8D4, P2RX6, P2RY2, P2RY8, PACSIN2, PAGE2B, PATE2, PCDH10, PCDHA3, PCDHB6,
PCDHB7, PCDHGA4, PGC, PIWIL1, PPEF2, PRB1, PRKAR1B, PRPH, PSG3, PSMD5, PTH, PTP4A1, RASA3, RBBP8NL, RGS11, RIMS1, RLBP1, ROBO4, RP1, RS1, RSAD2, RSPH10B2, SAA4, SDCBP2, SDR16C5,
SDR9C7, SEC14L3, SERPINB3, SIAH3, SIM2, SLC2A2, SLC39A4, SLC46A2, SLC49A4, SLC6A13, SMAD2, SMURF1, SPATA31H1, SPDYE9, SPMIP9, SPRN, SRP54, STX16, SUN3, TACR1, TBC1D32, TCN1, TENT5D, TEX22, TEX50,
TFAP2A, TFF2, TGFB3, TGM7, THTPA, TLDC2, TMA7B, TMEM132C, TMEM150B, TMEM151A, TMEM156, TMEM212, TMEM235, TMT1B, TMTC3, TRAT1, TRIM4, TRIM55, TTC29, TULP2, UBE2U, UGT1A8, UNCX, UTS2B, WBP2NL,
WDFY4, WFDC13, WFDC6, WNT16, YY2, ZBTB16, ZFP69, ZNF157, ZNF396, ZNF43, ZNF518A, ZNF724, ZNF783, ZNF98, ZSCAN4, ZSWIM9, ZXDB

Silenced gene: KRTCAP3
